Organism: Homo sapiens
Source: Enrichr library LINCS L1000 Chem Pert
Set type: genes differentially expressed after treatment with a drug or compound
Resource: https://clue.io/

Up-regulated or higher (45):
ADCK2, AMACR, APEH, ATN1, BHLHE40, CAPN10, CARMIL1, CASP6, CCDC144A, CD44, CDC14A, COLGALT2, DKFZP434A062, DPT, FGA, FUBP1, GYG2, HDGFL3, HGD, HNRNPH2, HTR3A, IGHA1, IL16, IREB2, IRF1,
ISYNA1, KBTBD11, LOX, MAGEB2, NOS2, NR4A1, PDE4DIP, PDS5A, PKLR, PLEKHH3, PLS1, PROS1, RAB21, SLC25A46, SNX6, SOX11, TALDO1, TANC2, TBC1D1, TCF12

Down-regulated or lower (6):
- CADM4 (cell adhesion molecule 4)
- CUL9 (cullin 9)
- HFE (homeostatic iron regulator)
- METRN (meteorin, glial cell differentiation regulator)
- MPZL1 (myelin protein zero like 1)
- SFN (stratifin)

Set: CPC004 MCF7 6H-forskolin-10.0
